Organism: Homo sapiens
Source: Enrichr library LINCS L1000 Chem Pert
Set type: genes differentially expressed after treatment with a drug or compound
Resource: https://clue.io/

Up-regulated or higher (83):
AAK1, ACSL1, ADH5, ANK2, ANXA11, APOE, ARL4C, AURKA, BAP1, BAX, BCL6, BIRC2, BSPRY, C11orf71, CASP6, CCND3, CD44, CDC40, CDV3, CENPC, CENPS, CLEC16A, CNOT8, DICER1, DKK3,
DLGAP1, DNTTIP2, DRAM1, EDEM3, ELAVL1, ERG, FOXC2, FPGS, FUBP1, GGCX, GRN, HDC, HEBP1, HEMK1, HLA-DRA, HLF, HLTF, HSP90B1, HSPA1L, HSPH1, HTR5A, IFI44L, IFNGR1, IGHM, INVS,
ITGB6, JPT2, KCNH6, KCNMA1, KIF5C, LOXL1, MAGOHB, MAP2K2, MEIS3P1, MELK, MTMR7, NBR1, NCR3, NR0B1, NREP, PHGDH, PKP3, PRPF18, PTK2B, RNF34, SH3BP5, SLC5A6, SYNGR3, TALDO1, TANC2,
TAOK1, TLCD3A, VWA7, XRCC4, ZC3H7B, ZNF287, ZNF329, ZW10

Down-regulated or lower (27):
AGPAT5 APMAP ARHGEF17 BAIAP3 BEND5 BMAL1 CAPRIN1 CD164 CDC14B CDK1 CDKL3 CRYBB1 CRYZ ECPAS FGA GTF2E2 HLA-DRA ICAM3 IGFBP1 IPO13 KIAA0319L LINC01565 LSR MCTP1 SHTN1
SMYD3 TMEM230

Set: CPC018 HEPG2 6H-nsc 3852-10.0
